Gene set: Gene-1 Aeg-1 Cooperate Hepatocarcinogenesis GSE61875 2
Species: Mus musculus
Database: Enrichr library RNAseq Automatic GEO Signatures Mouse
Study: GSE61875
Set type: genes differentially expressed between conditions of a GEO RNA-seq study

Up-regulated or higher (250):
Rpl39, Rps20, Blvrb, Atp10a, Gm15500, Ercc6l, H2ac18, Klf16, Eml5, Nampt, Pbx1, Map3k13, Flvcr2, Sesn2, Nlk, Duoxa1, Rps7, Rcan2, Fmo5, Melk, Rack1, Gmfb, Elovl7, Arhgap22, Nptx1,
Myc, Slc5a6, Eif3h, Efhd2, Taf1d, 1700028K03Rik, C1qtnf3, Phlda1, Mtrr, Greb1, Ppl, Cnn3, Kntc1, Rpl13a, Dab2ip, Rpl32, Isyna1, Gpx2, Ppargc1a, Rnase4, Slc23a2, Pagr1b, Rps3, Lpin2, Lhpp,
Hook2, Prss8, Ipmk, Borcs7, Top2a, Zfas1, Abcc4, Gm28439, Eif4ebp1, Bard1, Gm42642, Rev1, Pnpla2, Tmem254, Slc1a5, Sbspon, Rps27, Eef1g, Dsn1, Kif26b, Maoa, Gm13341, Snhg16, Coq10b, Gm14399,
Rpl12, Ppat, Ctsf, H1f4, Duox1, Dctd, Rapgef4, Elapor2, Axin2, Apoc2, Fgfrl1, Rpl28, Cyp2a21-ps, Nfkbiz, Rpl17-ps8, Eeig1, Gstp2, Scn5a, Rhbg, Capg, Azin1, Gm38392, Rps28, Hacd1, Tmem237,
Ncaph, Rps19, Matk, Ldhd, Gstp-ps, Ano8, Rps8, Plaur, Idh2, Rpl21, Ska3, Reep1, 2700099C18Rik, Cdc6, Inpp5j, Uhrf1, Syt12, Vxn, Cotl1, Bmp7, Plk3, Cib2, Gtse1, Zfp811, AC152063.15,
Anxa7, Ripk4, Rps13, Kif15, Mc3r, Rps11, Itm2a, Unc5b, Mertk, Rock2, Clec7a, Hcar2, Pabpc1, Hcn1, Gm9794, Rasgrf2, Gm19013, Nkd1, L3mbtl1, Rps24, Hrk, Foxo3, Rpl18a, Rpl13, Sms,
Dclre1a, Rps21, Rpl36a, Rpl27-ps3, Fndc10, Glul, Mki67, Amacr, Ccdc18, Sack1a, 4930523C07Rik, Usp2, Scn4b, Cyp2a5, Pdxk, Mex3d, Asb16, Smg1, Rps10, Tuba8, Rps3a1, Mapk4, Cgref1, Lef1, Gm12217,
Rpl31, Mdm4-ps, Gm10275, Bnc2, Ttc39a, Serpina6, Gstm3, Por, Ipo5, Ppp1r3g, Prc1, Entpd5, Hsd3b1, Rpl35rt, Tlr12, Rpl23, Hcrtr2, Gm4963, Shld1, Wfdc3, Ttc38, Nat8, Plat, Aifm2, Zfp871,
Atf3, Lmo7, H2-T27, Rpl15-ps3, Tut4, Wfikkn2, Cpeb1, Maff, Eef1b2, Bnip3, Alpl, Nhlrc2, Pnliprp1, Myo19, Gm15427, Slc1a2, Adcy6, Gpnmb, Gspt2, Ces2c, Per2, Gm20547, Wee1, Gpcpd1, Rdh9,
Tmc6, Baiap2l1, Rpl27, Ybx3, Psrc1, Sh2b3, Gm14400, Clspn, Ugt1a9, Bub1b, Fhad1, Csrp2, Gm13493, Trib2, Slc16a7, Adgrg2, Oat, Abhd12, Mat2a, Gabrb3, Sipa1l2, Rpl10a, Rps17, Gipc2, Ankrd12

Down-regulated or lower (250):
Cmtr1, Serpina3c, Pitx3, Mcu, Dhx29, Alb, Bmal1, Cyp46a1, Ctdspl, Pithd1, Srgap3, Cldn1, Idi1, Sh3pxd2a, Gbf1, Tab2, Mrpl27, Farp1, Col5a3, C4b, Prdx4, Prok1, Gucy1a1, Insig2, Barhl1,
Upk3b, Adgrd1, Tjp3, Med8, Dhrs3, Pde3a, Dnajc7, Gm5537, Elovl5, Traf3ip2, Ror1, Ehd3, Dntt, Osbp, Ptcd2, Clpx, Mreg, A630076J17Rik, Ces3b, Atf5, Wrap73, Cndp2, Lss, Efemp1, Crybg3,
Lrrc4c, Csrp3, Suox, Parp9, Smu1, Fgfr4, Inhba, Gale, Tcf7l1, S1pr1, Stra6l, Emc1, Tgtp1, Idi1-ps1, Prelp, Gopc, Gucy1b1, Hyou1, Acnat1, Nlrx1, Ccdc69, Ap3b1, Pnkd, Ces2a, Tmem62,
Dpp9, Chmp7, Zfp976, Rfwd3, Hsd3b9, Trim2, Mocos, Msantd4, Irgm1, Elovl3, Galt, Cyp2c53-ps, Casd1, Tmem67, Mboat1, Myo1b, Igtp, Btnl12, Gramd4, Ccnf, Rai14, Apol10a, 5730507C01Rik, Nsdhl, Gm37515,
Sack1f, Kat6b, Slc30a10, Pde9a, Rbms3, Acot11, Abcb11, Rtn4ip1, Ace2, Anxa8, Sco2, Pygl, Tuba1c, Shfl, Nudcd1, Wnt5a, Btg1, Bgn, Ski, Ptgds, Dexi, Cadm3, Cacnb2, Tent5c, Zfp992,
Cyp2c29, Spcs2, Psmd11, Tmem18, Gtf2ird1, Cbs, Serpina3a, Hacl1, Blcap, Vtcn1, Nid2, Mad2l2, Arhgap24, Epha7, Tsc22d1, Pmvk, Pid1, Sult5a1, Syt9, Irf5, Fam124a, Lratd1, Dhx33, Clcn6, Arsg,
Serpina3l-ps, Capn2, Mvd, Rdh11, Vmn1r-ps32, Serpinf2, Cars1, Ccdc25, Rnf144b, Serpina9, Colec11, Cmtm6, Mims2, Mustn1, Ramp1, Nit2, Clock, Ccdc125, Sigmar1, Tbc1d2, Scnn1a, Nr2f6, Hcfc1, Rhpn2, Tfpi2,
Sdr42e1, Gask1a, Tbccd1, Ifi47, Gm44578, Amt, Ypel2, Palld, Gm20257, Stat2, Pla2g4b, Tmie, Mtnr1a, Isoc2b, S100a10, Dpp3, Ciao2a, Dach1, Ube2u, Cpsf2, Notch2, Gngt1, Tubb2a, Pik3r3, Elp4,
Tars1, Pnkp, Gpat2, Aard, Tlcd2, Fignl2, Coq8a, Pxdc1, Unkl, Dapk1, Gpc1, Gm20426, Sec23b, Sgce, BC029214, Plcl2, Ufl1, Niban2, Nubp2, Tspyl4, Dtx3l, Atg13, Clcn7, Tymp, Syp,
Nectin1, Rab32, Hsd17b7, Ank, Kcp, Sphk2, Ncbp3, Sorbs2, Msln, Gfpt1, Leap2, Fam171b, Ggcx, Hsd17b2, Gdap2, Fabp5, GM11518, Nat8b-ps, Sqle, Dnai3, Cnp, Tnnt1, Rrbp1, Reln, Clic3
